Gene set: LJP006 SKBR3 24H-canertinib-1.11
Species: Homo sapiens
Database: Enrichr library LINCS L1000 Chem Pert
Set type: genes differentially expressed after treatment with a drug or compound
Resource: https://clue.io/

Up-regulated or higher (82):
- PLTP (phospholipid transfer protein)
- LAMP2 (lysosome associated membrane protein 2)
- SAT1 (spermidine/spermine N1-acetyltransferase 1)
- PIP (prolactin induced protein)
- IFITM1 (interferon induced transmembrane protein 1)
- ENPP4 (ectonucleotide pyrophosphatase/phosphodiesterase 4)
- ERBB3 (erb-b2 receptor tyrosine kinase 3)
- DDR1 (discoidin domain receptor tyrosine kinase 1)
- NFATC3 (nuclear factor of activated T cells 3)
- BPIFA1 (BPI fold containing family A member 1)
- ELAPOR1 (endosome-lysosome associated apoptosis and autophagy regulator 1)
- SLC39A6 (solute carrier family 39 member 6)
- MYB (MYB proto-oncogene, transcription factor)
- SDC4 (syndecan 4)
- CRIP1 (cysteine rich protein 1)
- CEACAM6 (CEA cell adhesion molecule 6)
- SLC67A1 (solute carrier family 67 member 1)
- TSC22D3 (TSC22 domain family member 3)
- CXCL14 (C-X-C motif chemokine ligand 14)
- TNFSF10 (TNF superfamily member 10)
- TFF3 (trefoil factor 3)
- EXPH5 (exophilin 5)
- LEF1 (lymphoid enhancer binding factor 1)
- NAV2 (neuron navigator 2)
- TPD52 (tumor protein D52)
- SCGB1D2 (secretoglobin family 1D member 2)
- CEACAM1 (CEA cell adhesion molecule 1)
- APOD (apolipoprotein D)
- ESR1 (estrogen receptor 1)
- SCYL3 (SCY1 like pseudokinase 3)
- H2BC5 (H2B clustered histone 5)
- TRPM4 (transient receptor potential cation channel subfamily M member 4)
- SPDEF (SAM pointed domain containing ETS transcription factor)
- MAGEA6 (MAGE family member A6)
- RAB25 (RAB25, member RAS oncogene family)
- FHL1 (four and a half LIM domains 1)
- GSN (gelsolin)
- IRF7 (interferon regulatory factor 7)
- ARHGEF3 (Rho guanine nucleotide exchange factor 3)
- MX1 (MX dynamin like GTPase 1)
- RABEP2 (rabaptin, RAB GTPase binding effector protein 2)
- BTG1 (BTG anti-proliferation factor 1)
- PRSS8 (serine protease 8)
- PERP (p53 apoptosis effector related to PMP22)
- XBP1 (X-box binding protein 1)
- STX3 (syntaxin 3)
- HBP1 (HMG-box transcription factor 1)
- PBXIP1 (PBX homeobox interacting protein 1)
- RNF43 (ring finger protein 43)
- SEPHS2 (selenophosphate synthetase 2)
- ENPP2 (ectonucleotide pyrophosphatase/phosphodiesterase 2)
- TOM1L1 (target of myb1 like 1 membrane trafficking protein)
- CTDSP2 (CTD small phosphatase 2)
- FBP1 (fructose-bisphosphatase 1)
- FXYD3 (FXYD domain containing ion transport regulator 3)
- GSTP1 (glutathione S-transferase pi 1)
- RHOB (ras homolog family member B)
- LIMK2 (LIM domain kinase 2)
- SYT1 (synaptotagmin 1)
- VPS28 (VPS28 subunit of ESCRT-I)
- RNF13 (ring finger protein 13)
- PYCARD (PYD and CARD domain containing)
- CTSA (cathepsin A)
- MAGEA3 (MAGE family member A3)
- SORBS3 (sorbin and SH3 domain containing 3)
- MLPH (melanophilin)
- MVP (major vault protein)
- CAT (catalase)
- P2RX4 (purinergic receptor P2X 4)
- HES1 (hes family bHLH transcription factor 1)
- COLEC12 (collectin subfamily member 12)
- WDTC1 (WD and tetratricopeptide repeats 1)
- ZNF24 (zinc finger protein 24)
- MAN1A1 (mannosidase alpha class 1A member 1)
- HLA-E (major histocompatibility complex, class I, E)
- ORAI3 (ORAI calcium release-activated calcium modulator 3)
- KLK11 (kallikrein related peptidase 11)
- RTN2 (reticulon 2)
- ELF3 (E74 like ETS transcription factor 3)
- SCNN1A (sodium channel epithelial 1 subunit alpha)
- HTATIP2 (HIV-1 Tat interactive protein 2)
- IFI27 (interferon alpha inducible protein 27)

Down-regulated or lower (80):
- ABCC4 (ATP binding cassette subfamily C member 4 (PEL blood group))
- ATAD2 (ATPase family AAA domain containing 2)
- AURKA (aurora kinase A)
- C3 (complement C3)
- CCL2 (C-C motif chemokine ligand 2)
- CCNA2 (cyclin A2)
- CCNB2 (cyclin B2)
- CCNE1 (cyclin E1)
- CDC25A (cell division cycle 25A)
- CDC42 (cell division cycle 42)
- CDH6 (cadherin 6)
- CDK1 (cyclin dependent kinase 1)
- CDKN3 (cyclin dependent kinase inhibitor 3)
- CENPU (centromere protein U)
- COTL1 (coactosin like F-actin binding protein 1)
- CPE (carboxypeptidase E)
- CXCL8 (C-X-C motif chemokine ligand 8)
- DHRS2 (dehydrogenase/reductase 2)
- DONSON (DNA replication fork stabilization factor DONSON)
- DUOX2 (dual oxidase 2)
- DUSP2 (dual specificity phosphatase 2)
- EMP1 (epithelial membrane protein 1)
- ENC1 (ectodermal-neural cortex 1)
- F3 (coagulation factor III, tissue factor)
- FGFR3 (fibroblast growth factor receptor 3)
- FOS (Fos proto-oncogene, AP-1 transcription factor subunit)
- GABRE (gamma-aminobutyric acid type A receptor subunit epsilon)
- GAL (galanin and GMAP prepropeptide)
- GINS2 (GINS complex subunit 2)
- GLIPR1 (GLI pathogenesis related 1)
- GNAS (GNAS complex locus)
- GNG11 (G protein subunit gamma 11)
- GPR88 (G protein-coupled receptor 88)
- HSPH1 (heat shock protein family H (Hsp110) member 1)
- IFRD2 (interferon related developmental regulator 2)
- IGHM (immunoglobulin heavy constant mu)
- ITM2A (integral membrane protein 2A)
- KIF20A (kinesin family member 20A)
- KRT17 (keratin 17)
- KRT7 (keratin 7)
- LIMCH1 (LIM and calponin homology domains 1)
- LOX (lysyl oxidase)
- LYPD1 (LY6/PLAUR domain containing 1)
- MAL (mal, T cell differentiation protein (MAL blood group))
- MCM4 (minichromosome maintenance complex component 4)
- MELK (maternal embryonic leucine zipper kinase)
- MYBL2 (MYB proto-oncogene like 2)
- NPTX2 (neuronal pentraxin 2)
- ODC1 (ornithine decarboxylase 1)
- PDE10A (phosphodiesterase 10A)
- PDE8B (phosphodiesterase 8B)
- PLAC8 (placenta associated 8)
- PLK1 (polo like kinase 1)
- PLK2 (polo like kinase 2)
- PLN (phospholamban)
- PNN (pinin, desmosome associated protein)
- POLE2 (DNA polymerase epsilon 2, accessory subunit)
- PRKCA (protein kinase C alpha)
- PRSS2 (serine protease 2)
- RANBP1 (RAN binding protein 1)
- RRM2 (ribonucleotide reductase regulatory subunit M2)
- RTN1 (reticulon 1)
- S100A2 (S100 calcium binding protein A2)
- S100A7 (S100 calcium binding protein A7)
- SERPINA1 (serpin family A member 1)
- SERPINE1 (serpin family E member 1)
- SMC4 (structural maintenance of chromosomes 4)
- SPON1 (spondin 1)
- SRM (spermidine synthase)
- TGFBI (transforming growth factor beta induced)
- TGFBR2 (transforming growth factor beta receptor 2)
- THBS2 (thrombospondin 2)
- TMEM97 (transmembrane protein 97)
- TOP2A (DNA topoisomerase II alpha)
- TPM1 (tropomyosin 1)
- TYMS (thymidylate synthetase)
- UBE2C (ubiquitin conjugating enzyme E2 C)
- UBR7 (ubiquitin protein ligase E3 component n-recognin 7)
- UCHL3 (ubiquitin C-terminal hydrolase L3)
- WT1 (WT1 transcription factor)
